Set: Epha4 knockout mouse GSE34430 sample 1989
Species: Mus musculus
Database: Enrichr library Gene Perturbations from GEO
Study: GSE34430
Set type: genes differentially expressed after knockdown, knockout, mutation or overexpression of the named gene
Resource: http://www.ncbi.nlm.nih.gov/geo/

Up-regulated or higher (301):
Ifit3, Tfpi2, Mal2, Hoxb2, Fkbpl, Smoc2, Wfdc1, Cdkn1a, Calb1, Zswim3, HBG2, Nr4a1, Or10g9, Thbs1, Nxf1, Scn3b, Serping1, Sprr1a, Tac1, Foxa2, Adamts5, Glra2, Rcn1, Mycn, Slc17a7,
Nostrin, Or52m1, Slc47a1, Pdia3, Negr1, Mrps5, P3h1, Ccdc12, Dusp1, Lgals3bp, Tpst2, Tnrc6c, Gadd45g, Ctse, Gda, Cybrd1, Hoxb7, Cpne9, Timp1, Inha, Anxa1, Grin2a, Mmp8, Ca4, Kdr,
Ltf, Ryr3, ZNF449, Hcrtr2, Rsad2, Cdh13, Mpped1, Klf15, Lman2l, Ebf1, Ddr2, Harbi1, Cd1d1, Lingo3, Irf7, Scara3, Rgs2, Ube2c, Zfp322a, Zfp410, Ifit1bl2, Glra3, St6galnac5, Or51e1, Plxna2,
Ddit4, Ifitm3, Or6b2, UGT1A3, Gjd3, Aspn, Ccdc117, Npm3, Mfap5, Epb41, Gnpnat1, Sgk1, Postn, Sfi1, Nmur2, Fmo1, Mpz, Olfml3, Ankrd34c, Arrdc2, Ahcy, Arid5b, Syt14, CCL3L3, Minpp1,
Pou3f4, Col1a2, Rmnd1, Pnoc, Wdfy1, Epdr1, Lcn2, Camkv, Maml3, STRA13, B4galt2, Atg4a, Fos, Gabpb1, Cd93, C3ORF84, Igfbp6, Lrfn4, Slc38a11, Selenok, Dapk3, Cacna2d1, Grpr, Pcdhga4, Lbx1,
Kcnd3, Bmp4, Erc2, Spint2, Tmem140, Gabrg3, Frzb, H3c8, C2ORF88, Tac2, Slc5a11, Zfp3, Gstz1, Chrm3, Alg14, Tpbg, Crh, Tafa1, Timm8b, Unc13a, Igfbp3, Wdr25, Isg20l2, Fn1, Nusap1,
Grp, OR1J2, Shisa5, Fabp3, Dok3, F2rl2, Chrm5, Pcdha5, Gabrq, Poglut2, Slc4a1, Dsg1a, Tmem177, Adrb1, Hoxb9, Snx12, Rpl37, Nmu, Atp13a5, Gpc3, Col6a1, Lenep, Ppp3r2, Amigo2, Slc38a5,
Il5, Sprn, Sertad4, Sfrp4, Ier2, Nrm, Dap, Barx1, Lzts1, Rgs19, Insl3, Fxyd5, Npff, Fndc3a, S100a8, Pcdhga7, Adcyap1, Map2k3, Rab2a, Npy, Gnpda1, Gpr26, Fcer1g, Pcdhgb4, Rtn4rl1,
Serpinf1, Slc36a2, Pkdrej, Spag5, Col1a1, Rnpep, Lrrc52, Nsmce2, Txndc2, Gpr149, Rnf32, Pla2g5, Fam110a, Tacr3, Kcns2, Lin37, Sostdc1, Ecel1, Slitrk6, Ca8, Pter, Cetn1, Or10z1, Alas2, Hexim1,
Rgs8, Dcn, Pcolce, Cd34, Ppp3r1, S100a9, Drd2, Glrx3, Scg2, Ehd2, Fpr2, Pcdhga1, Mllt3, Slfn5, Oprk1, Cox17, Lingo2, Tmem215, Inhba, Ccnl2, Islr, Nfe2, H19, Eif4ebp3, Zfp128,
Hoxc12, Bgn, Syt5, CYP4F8, Ube2l6, Lbp, Fech, Pcdha1, Spry4, Trh, Fkbp1b, Nts, Lime1, Jam3, Kif17, Ddc, ZNF443, Xdh, Tspan7, Dclk3, S1pr4, Ccn2, Gpc4, Ogn, Cox19,
Srfbp1, Or10j3, Pyy, Slc8a2, Aldh1a2, Necab1, Hat1, Stx1a, Isg20, Col3a1, Cavin1, C1rl, Plekhf1, Ctsh, Trim10, Nanos1, Resp18, Adam19, Mgp, Fpr1, Tspan18, Fam174b, Dio2, Bmp3, Calml3,
Alkbh4

Down-regulated or lower (299):
Nudt2, Apoa5, Otor, OR4A16, Mnd1, Cyp2e1, Tnfsf13b, Or1a1, Polr3g, Tgif2, Rnase9, Crygb, ZNF595, Ramp1, Chodl, Fabp1, Taf13, Nsmce3, Slc45a3, S100a6, Tlr8, Taldo1, Elovl7, Nanos2, Ak1,
Hsd17b2, Mrps28, Scn9a, Znhit2, Or4k15, Socs6, Or5k1, Dpm1, Tlr2, Ggct, Clmn, Cyb5rl, OR8G5, Or2a5, Hspb3, Or8k1, Glo1, Ccdc14, Ms4a2, Lmcd1, CYP3A5, Usf1, Igfbp2, Pon3, Adamts4,
Gjb1, Or4a15, Adam29, Hacl2, Fbxo30, Tmem151a, Sprr3, Rab7b, CYP4A11, Slc39a7, Cd5l, Nubpl, Efhd1, Fabp7, Osgepl1, Ccdc34, Slc30a8, Cabp7, Fam174a, Htatip2, Tas2r138, OR5H2, C10ORF10, Cirbp, Slc10a4,
Kcnj2, Upp2, Slc43a2, Tmem97, C21ORF91, Epha4, OR8H1, Nt5c, SERPINB4, Trdn, Gmnn, Or6c70, Nkapl, Pcdhgb6, Vtcn1, AKR1C3, Fabp5, Sycp1, C15ORF40, Klc2, Moap1, Phldb1, Slc18a3, Creb5, Cbr3,
Sgpp2, Or6b1, Dynlt4, Zfp296, Rps20, St8sia4, Mvk, C1QTNF9B, Atp4b, Arl6ip4, Atp10b, Sft2d1, Mcam, Hebp2, Cd79b, CYP2C8, Grk5, Spata9, Cd2, Cd84, Or5ap2, Or52j3, Prkcsh, Casp3, Insig1,
Esco2, Pcdhgb1, Dhcr24, C15ORF48, Sv2b, Or52h1, Atp6v1e2, Ascl3, Timm17a, Trim36, Pkd2l1, Myh4, Nkx2-2, Lcp1, Apbb1ip, Tmem98, Tnni1, Tbc1d8b, Or6c76, Zbtb3, Pcdha3, CYP2C9, Ccr10, Ckb, Taok3,
Btf3l4, Or4e2, Efna2, Nme4, Cops8, Or11h4, Sfn, Tnfsf11, Taar9, Chrm2, Taar6, Aasdhppt, H1f2, Slc10a5, Fam50b, Cd36, Hoxa11, Gtf3c6, Kcng4, Hif1an, OR14C36, Ccnb1, Prss35, Bcdin3d, Ccdc122,
Dbi, Ddx3y, Ccdc28b, Gpr87, Rxfp4, Wdr70, S1pr5, Eml2, DEFB119, INS, Trdmt1, Hormad1, Eaf1, SERPINB1, Fhip2a, OR7G1, Wipf1, Efnb3, Ccdc70, Or52n4, Igfl3, Sema6a, Ninj1, Myoc, Serpinb2,
Or5b12, Vamp5, Sec61b, Or4c12, Nfe2l3, Ucp1, OR5L1, Gng8, Or8d1, Chat, OR2Z1, Gca, Ccl28, Taf7, Atp1b4, Tm2d1, Slc41a3, TAS2R40, Or9q2, Vldlr, Morf4l2, Zdhhc23, Dnpep, Tesc, Cfhr1,
Rpl14, Crcp, Or4d11, Gemin8, OR4C46, Nucleolin, Mrgprx2, H2aj, Or56b1, Akirin2, Il27, Or4k5, Sp7, SLCO6A1, Ropn1l, Steap1, C12ORF56, Ppp1r14a, OR2M5, CLEC4C, Tfb1m, Crybb3, Arsg, Or51f2, Gsn,
Fabp4, P2ry13, Nppc, Pxmp2, Ppp1r1c, Opalin, Zbtb39, Mageh1, Sp1, Rcan3, Or2d2, Tead3, Tmprss5, Hebp1, OR7C1, Psma3, Mcm6, LOC100505841, Ssbp1, Drap1, Sytl2, Nop53, Phyhd1, Tubb2b, Cnr2,
Trim69, Psmb9, C2ORF40, Or6c2, Igfbp4, Chchd5, Rhog, Tdg, Kif1c, Alox15, Pdcd10, Hoxd10, Exosc6, Sqor, Or9i1, Mphosph8, Pign, Psat1, Trp53inp2, Dydc1, Glod5, Ankrd7, Hspa2, Dmp1
